Organism: Rattus norvegicus
Source: Enrichr library TG GATES 2020
Set type: genes differentially expressed in rat or human cells and tissues after a compound
Resource: https://toxico.nibiohn.go.jp/english/

Genes (459):
Aass, Abcb1a, Abhd13, Abhd15, Abhd5, Abtb3, Acer2, Aco2, Acsm5, Actn1, Adam6, Adamts7, Adgrf5, Adipor2, Adpgk, Aff4, Agpat5, Aif1, Alad, Alas1, Aldh1a7, Alkbh1, Angptl2, Antxr2, Ap1s2,
Apbb2, Apol7b-ps1, Apol9a, Aqp8, Por, Arhgap26, Arhgap27, Arhgap42, Arhgef10l, Arrdc3, Arsb, Atl2, Atp1b1, Atp23, Atp2a2, Atp6v0a2, B4galnt1, Bbox1, Bbs5, BCL2A1A, Bmf, Brd4, Bysl, C17h5orf24, C1h11orf24,
C1ql1, C2cd2l, C2h1orf162, C5h1orf50, C5l1, Ca3, Ca8, Camk2d, Capg, Caprin2, Carhsp1, Cars1, Casp1, Casp4, Cbll1, Cbx1, Cc2d2a, Ccdc134, Ccdc25, Ccdc86, Cchcr1, Ccl4, Ccnd1, Ccnd2, Ccng1,
Ccnl2, Cd37, Cd83, Cdc37l1, Cdh11, Cdkn1a, Cdyl2, Cemip2, Cep152, Cfap20, Cgn, Chac2, Chek1, Chn2, Cldn10, Cldn25, Cmpk2, Cmtm3, Cnpl, Cobl, Coq8a, Coq9, Coro1a, Cotl1, Cpt2,
Creld2, Crem, Crip1, Cryl1, Ctps1, Cxcl10, Cxcl12, Dact2, Dcaf13, Ddit4, Ddx21, Dhcr7, Dhrs3, Dhx30, Dhx35, Dipk1c, Dnajc12, Dram1, Dusp10, Ecscr, Edem1, Eif1a, Eif2b3, Eif4e3, Eif4ebp3,
Elapor1, Ell2, Emcn, Eml2, Emp3, Epha3, Erbb3, Ero1a, Esr1, Etv5, Exph5, Ext1, Fabp7, Fam149a, Fam180a, Fam222a, Faxdc2, Fcgr1a, Fdft1, Fgd2, Fgf1, Fgr, Fkbp5, Fmo2, Fmo3,
Fntb, Foxo1, Ftsj3, Fxyd2, Fzr1, G3bp1, Gadd45g, Gatm, Gbp2, Gck, Gclc, Gclm, GM44505, Gnb1l, Golim4, Got1, Gpt, Gpt2, Gtf3c3, Gucd1, Gucy1b2, Hck, Hdhd3, Heatr1, Herc3,
Hes6, Hhex, Hmgcs1, Homer1, Hpgds, Hsph1, Hycc2, Hyou1, Icam2, Idh3a, Ifi44l, Ifit2, Ifit3, Igsf6, Igtp, Il1b, Il33, Il6r, Irak3, Irf2bp2, Irf9, Irgm2, Irgq, Islr, Itga6,
Itgal, Itgb2, Itpr1, Itsn2, Kcnj8, Khdrbs3, Kif21a, Klf10, Klf12, Klhl25, L3hypdh, Large1, Lasp1, Lcp1, Ldaf1, Ldb2, Lgalsl, Lims2, Lin7a, Lin7c, Lmnb1, LOC100910973, LOC100912041, LOC100912167, LOC102546432,
LOC102547700, LOC102550246, Lpin1, Lrat, Lrrfip1, Lrsam1, Ly6e, Ly86, Lysmd2, Maged2, Magi3, Manea, Masp2, Mbnl2, Mcrip2, Mest, Mgat2, Miga2, Mipol1, Mkks, Mmp10, Mmp14, Mov10, Mrpl40, Mrpl47,
Mrps2, Ms4a6a, Msmo1, Mt2, Mtap, Mtmr7, Mtx3, Mx1, Myc, Myo18a, Myo1b, Naa15, Ncoa4, Ndst1, Ndufaf4, Nectin1, Nedd9, Neu2, Nme4, Nnmt, Nol9, Nr0b2, Nr1i2, Nr3c1, Nrbp2,
Nudt4, Oaf, Oasl2, Oaz2, Olfml3, Omd, Osbpl11, P2ry1, Pabpc1l2a, Parp14, Pced1b, Pcsk9, Pdcd4, Pde4dip, Pde8a, Pds5b, Pdzrn3, Pex11a, Pfkfb1, Phf6, Pigo, Pip4p2, Pkp2, Pla2g12a, Pla2g4a,
Plau, Plcxd2, Plekhb1, Plk2, Plpp7, Plxna2, Pmvk, Pno1, Pnpla8, Polg2, Ppcs, Ppfibp2, Ppil3, Ppl, Ppm1l, Ppp1r14a, Ppp2r3a, Pptc7, Prelid3b, Prkar2a, Prkcb, Prl4a1, Prpf4b, Prps2, Prr5,
Prss32, Prss45, Prune2, Psmg3, Ptpdc1, Ptprc, Pxmp4, Pxylp1, Pycard, Qrsl1, R3hdm2, Rab3gap1, Rab6a, Rac2, Rapgef4, Rarres1, RBM12B1, Rbm39, Rcbtb2, Reep6, Retreg1, RGD1562890, Rhof, Rnd3, Rnf125,
Ro60, Rrp12, RT1-CE16, Rtn4rl2, S1pr2, Sbk1, Scly, Sdc4, Sds, Serpina7, Serpinb6b, Serpinb9, Sfmbt1, Sgf29, Sgk1, Shank2, Shf, Shisa3, Shld2, Sidt1, Sigmar1, Skida1, Slc10a2, Slc12a3, Slc15a3,
Slc16a10, Slc16a6, Slc19a2, Slc1a3, Slc22a5, Slc25a15, Slc25a25, Slc25a32, Slc34a2, Slc35b1, Slc35d2, Slc39a14, Slc41a3, Slc46a3, Slc49a4, Slc8a1, Slc9a6, Smg5, Snx11, Snx8, Sorl1, Spon2, Spring1, Spsb4, Srsf6,
St3gal1, St3gal6, Stard4, Stat3, Strbp, Stxbp5, Dst, Syne1, Synpo, Tap1, Tbl1x, Tcea3, Tceal1, TCPM1, Tdo2, Tfrc, Thoc5, Timm8a1, Timm9, Tmem45b, Tmem50b, Tmem64, Tmem86a, Tmt1b, Tnfaip8l1,
Tnk2, Tob2, Tom1l2, Tpbg, Traf3ip2, TRIM34B, Trim36, Trip6, Trmt10a, Ttc8, Ttpal, Tulp3, Tyro3, Ubac1, Ube2g2, Ube4a, Ugp2, Upp1, Usp18, Vasp, Vcpip1, Veph1, Vgll4, Wasf1, Wasl,
Wdpcp, Yrdc, Zbtb1, Zcchc7, Zfc3h1, Zfp143, Zfp467, Zfp608, Zfp612

Gene list: 6hr caffeine
